# fludrocortisone-3866

Organism: Homo sapiens
Source: Harmonizome dataset CMAP Signatures of Differentially Expressed Genes for Small Molecules
Set type: small molecule perturbation
Association: gene-small molecule associations by differential expression of gene following small molecule perturbation
Measurement: gene expression by microarray

Increased expression (99):
CDHR2, IL23A, TICAM1, GSTT4, USP20, BGN, FN1, RXRB, AKT3, FAM120C, HIGD2A, AGRP, EPHA5, MAP2K7, SULT4A1, HROB, EPPIN, PICK1, RIMS3, LCMT2, OR2F1, NRL, TNFRSF25, SERHL2, ABO,
SPACA9, KLF9, PIK3R5, FKRP, CCR1, PDGFA, A2M, ARC, TSGA10, PSCA, PSG11, LOXL2, PDCD6, DHX35, PLK3, RASL11B, FADS2, SCN1B, METTL5, CD1A, GALR3, GPRIN2, BIRC3, SLC48A1, RFC1,
DRICH1, NOX1, TRIO, AFF2, FZD10, LTK, RHOBTB2, EMP1, EFEMP2, HR, TNFRSF8, PEX16, ZZEF1, NOL12, CDH11, CD34, AK1, GPER1, SNAI2, DHRS12, FLJ11292, TASL, SLC7A8, H2AC4, APLP1,
AHNAK, SPTB, SLC17A7, DRD1, GPRC5D, MMP14, TBXT, LY6G6C, CDC42EP3, CFAP45, GABRB2, CUZD1, NTRK1, ECE1, CDK12, RARB, QTGAL, SPON1, CCNK, CHI3L1, HEY1, STOML1, ATP2B2, PRF1

Decreased expression (99):
ACBD4, ADAM15, AFAP1, AMH, ARRB1, B3GNT3, C10orf95, C11orf21, C22orf46P, C4BPA, C5AR2, CARF, CBL, CBX7, CCDC71, CCDC88C, CCNO, CD80, CDK6, CHM, CLASRP, CLBA1, CLCN2, CPTP, CSTA,
DAPK3, DCBLD2, DEAF1, DOC2A, DYSF, EGFL7, EMCN, EMID1, ENO2, ENOX1, ERCC4, ERMAP, FBXO22, FKBP10, FLJ22184, GASK1B, GDAP1, GEM, GNA13, GNB1L, GPR143, H1-5, HSD17B14, IFNA14, IGSF1,
IL1RAPL2, IL22, IL4R, IRF2BP1, LGALS4, LHX1, LOC390998, MAVS, MCOLN1, MDM4, MMP2, MOGS, MRPS18C, MTNAP1, NOL10, NPM3, NR1D2, NSUN6, PEX26, PIGN, PLD2, PRR14L, RNASEL, RNF146, RPL10L,
SDC3, SERPINB5, SIGLEC15, SLC25A23, SLC7A9, SLC9A7, SLIT2, SPAG4, SPON2, STARD3, STON1, TGFBR3, TNFRSF11A, TRIM25, TRIM68, TUBA3C, TUBA4B, VIM, WDR33, WDR91, ZNF350, ZNF639, ZNF76, ZSCAN2
